# LJP007 MCF7 24H-SB-525334-1.11

Organism: Homo sapiens
Source: Enrichr library LINCS L1000 Chem Pert
Set type: genes differentially expressed after treatment with a drug or compound
Resource: https://clue.io/

Up-regulated or higher (52):
ADH1B, AHSG, BTBD3, C3, C6orf62, CAPN1, CD69, CD9, CLEC2B, CLU, CSTA, CYP3A5, DDX3Y, EIF1AY, GPM6A, GPM6B, GUSBP11, H1-2, H2AC6, HOXB7, IGHM, IGKC, IGKV1-5, IGKV4-1, IGL,
IGLL3P, IGLV2-23, JAG1, KDM5D, KRT17, LTF, LY6E, MEIS1, MET, MUC1, NDRG2, OXTR, PLEC, PODXL, PROM1, RGS1, RPS4Y1, S100A2, SCGB2A2, SFN, SLPI, SORBS3, TF, TFAP2A, TMEM47,
TNFSF10, UGT2B28

Down-regulated or lower (29):
ARMCX2, BTG2, CCDC86, CCND2, CHD7, CRABP1, CX3CR1, DIPK1A, EIF5A, GAL, GATA6, IPO13, LGALS4, MYC, P3H2, PDE8B, PMM2, PRKCD, RNF128, RPL10, RPL31, SCG5, SPINK1, SULF1, TPD52,
VCAN, VDAC1, XIST, ZFP36L2
